Organism: Mus musculus
Source: Enrichr library HDSigDB Mouse 2021
Set type: gene signatures collected for Huntington's disease research
Resource: https://www.hdinhd.org/

Genes (440):
Spryd4, Fuom, Osbpl11, Elovl1, Guf1, Alyreffm7, Mphosph6, Dimt1, Hnrnpa3, Shld2, Nr1h3, Kdm3a, Plod1, Dld, Ift74, Fancd2, Farp1, Phactr1, Ints2, Map3k20, Dus3l, Lilra5, Rtca, Dock7, Srm,
Pex10, Bmp2k, Fmnl2, Rpn1, Pdia4, Psmd14, Gpr137, Mrto4, Zbtb3, Trpv2, Il12rb1, Slc29a3, Coprs, Steap3, Slc2a9, Tuba1a, Slc6a6, Hdgf, Ergic2, Nipsnap2, Atp1b3, Eef2kmt, Coq2, Rab2a, Alg14,
Tcp1, Plpp3, Idh2, Ccnl2, Galnt1, Gmppb, Os9, Plk4, Dnaja4, Cetn2, Ralb, Ankhd1, Itpa, Aco2, Gstp1, Tor4a, Wsb1, Mgll, Irak1, Vti1b, Comt, Stard3nl, Ywhag, Banf1, Pccb,
Me1, Cfap36, Ahsa1, Dnph1, Gtf2h1, Hspa4, Slc33a1, Pgls, Atp2a2, Cfp, Ttc27, Etnk1, Slc48a1, Bag6, Tuba1b, Blvrb, Stt3a, Fbxo6, Tubb4b, Cyren, Hat1, Rrp12, Tmem192, Dlat, Rock1,
Bckdha, Cd84, Ppid, Plod3, Mrpl54, Rtp4, Kcnj5, Sgk3, Tedc1, Sqstm1, Dctn4, Me2, Chmp2a, Nrros, Mapk13, Kcnk13, Sidt2, Coa4, Gask1b, Gosr2, Nras, Dhrsx, Iqcg, Rhno1, Rbm3,
Slc1a5, Frmd3, Actr3, Anxa4, Piwil2, Ap5s1, Coq7, Arpc3, Kcnma1, Eif1ax, Canx, Relb, Lrmda, Thoc6, Wdr12, Hvcn1, Urb2, Naga, Alg8, Syncrip, Pir, Zfyve16, Cct6a, Lsm6, Rnaseh2b,
Cd164, Rarres1, Kpna2, Sdhc, Mydgf, Psmg1, Lrfn4, Cpne8, Clta, Mrps7, Acox1, Sulf2, Lrrk1, Eif2b3, Icam1, Fam98a, Ccl2, Ccdc43, Card6, Ganab, Pbp2, Hamp2, Odc1, Slc25a13, Fkbp2,
Txndc17, Rnh1, Pcbd1, Sgpl1, Gimap6, Phyh, Sfpq, Togaram1, Lancl2, Rpn2, Slc35b1, Snx8, Arpin, Afg3l2, Fam199x, Slc38a6, Dnpep, Cers2, Mkks, Pdia6, Fez2, Tor3a, Ufc1, Mlec, Eaf1,
Pmf1, Dmac2l, Acy1, Myo7a, Nans, Emc7, Cox14, Entpd1, Ift25, Hcfc1, Nagpa, Smim12, Gimap8, Slc2a8, Fam174a, Trim47, Mtrex, Mlst8, Gtf3c6, Srfbp1, Gbe1, Man2b2, Lmnb1, Ipo7, Tpcn2,
Hps1, Mcts1, Fgd2, Ddt, Stx7, Fzd1, Creld2, Ebna1bp2, Cxcl12, Ibtk, Copg1, Txndc15, Psen2, Snrpc, Zdhhc24, Vps50, Camk1d, Adck1, Slc38a7, Cd163, Mmp25, Tmem26, Smarcb1, Resf1, Trpv4,
Vrk2, Esr1, Heatr1, Sec23b, Rasgrp3, Poglut3, Slc39a11, Mrps35, Ube4b, Micos13, Slc35f6, Folr2, Gpatch4, Wtap, Chmp3, Pik3ap1, Pigw, Lst1, Rnasel, Sec22c, Glul, Tm4sf19, Dnm1l, Snap23, Pepd,
Enc1, Srek1, Aldh6a1, Cyrib, Parpbp, Msmo1, Krt75, Rbm47, Il27ra, Ndufb10, Gadd45g, Ell2, Nrp1, Atf5, Cct3, Gtf2ird2, Armc6, Btk, Mpdu1, Tuba1c, Bloc1s5, Epc1, Slc45a3, Rad51ap1, Commd10,
Lxn, Slc1a3, Yif1b, Nudcd2, Mak16, Fermt3, Spcs2, Spast, Rrp9, Atg7, Pbrm1, Fam162a, Adi1, Cpsf2, Nsdhl, Fcho2, Cast, Marco, Tlr1, Aven, Ednrb, Kmo, Tmem236, Ctso, Mrpl15,
Stab1, Parvb, Tnfsf13, Capn1, Acp2, Rcn1, Prxl2c, Crtap, Sumf2, Pak1ip1, Nqo1, Atp6v1f, Qtrt2, Idi1-ps1, Serpinh1, Prxl2a, Tmem144, Fbn2, Polr3f, Alk, Arsb, Nln, Scarb1, A2m, Ccnyl1,
Atp6v0c, Golgb1, Ctsk, Polr1c, Scimp, Dnajc3, Dpp3, Gpr84, Hsph1, Uqcrc2, Trak1, Zcwpw1, Eif4e2, Ppp1r12a, Spats2l, Mcoln1, Bpnt2, Wsb2, Rab3il1, Plpp5, Susd1, Chp1, Osgin1, Sfxn4, Iqck,
Rbm7, Ptrhd1, Chchd3, Gpr34, Zmynd11, Cyc1, Hmox1, Tango2, Sec13, Gnb4, Ctns, Adap1, Endog, Tapbpl, Galnt13, Nxt2, Spag7, Ier3ip1, Prpf38a, Phpt1, Rbm4b, Grin3a, Cd4, Msto1, Hk3,
Colec12, Atp6v1h, Lactb, Arhgap18, Hyou1, Srpk2, Chchd4, Capg, Dsc2, Nupr1, Mgmt, Neu1, Defa31, Rbm28, Ap1b1, Spcs3, Med8, Parvg, Rps21, Tnfrsf14, Cfap46, Atl3, Kcnk6, Pes1, Tmem268,
Tubgcp3, Lgals9, Myo5a, Adora3, Emc1, Nipsnap3b, Tnfrsf17, Blnk, Il4, Apobr, Fuca2, Desi1, Hsp90b1, Naaa, Txnl1

Gene list: Genes Down-Regulated In Genes Changed In HDACi 4B Treated Vs Untreated Healthy Donor Blood Cells GSE30933
Study: GSE30933
